# IGF1R_knockdown_52_GSE16684

Organism: Homo sapiens
Source: Harmonizome dataset GEO Signatures of Differentially Expressed Genes for Kinase Perturbations
Set type: kinase perturbation
Association: gene-kinase associations by differential expression of gene following perturbation of kinase
Measurement: gene expression by microarray

Increased expression (300):
GBP7, IFIT1B, GBP2, NMI, BCAR3, DPM2, HSCB, PRPSAP1, PRMT2, GDF3, SLFN5, GEMIN5, PSMB9, TRAPPC2L, WSB2, SLC68A1, LDAH, IFITM3, MRPL30, OASL, FCF1, IRF1, CHMP4B, PHF11, CASP4,
CD274, SLFN13, SETDB2, GBP6, ABHD11, DTX3L, TTC4, UBC, SAMD9L, GRPEL1, TRIM25, EDF1, ERG28, ALG1, RSPH3, NDUFS7, RPS27A, ATF5, IFI35, DUSP13B, TIMM13, PPP1R3E, LGALS8, TENT5A, NME1,
RANGRF, EIF2AK2, SDHAF2, NDUFAF6, EMC1, ZNHIT2, ARMCX5, TEK, PSMA5, IRGM, PPP1R11, PLIN2, C18orf32, IFIT3, RTRAF, PCDHB2, NT5C, UBE2L6, SHCBP1L, NFKBIA, APOBR, PLAC8, ARHGEF3, B2M, METTL21A,
GSTO1, SUMO1, C10orf105, NFKBIE, EXOC8, IFIT2, NIBAN1, APLN, GRN, PSMA2, ALG3, PHAX, RPL27, LHX1, HERPUD2, NHP2, RSAD2, CUTA, ATG5, POLR1D, TMEM160, ATP6V1F, SLC6A13, TIMM10, IRF7,
TMEM106A, RIGI, RPS9, HLA-G, MGAT5, MRPS34, SNF8, HELZ2, STAT1, RNF19B, TEX2, ZNHIT1, DNAJB6, PSME2, CALML4, DCPS, PARP14, PSMA7, TPP1, RASAL3, TMEM102, FLAD1, GCH1, TMEM14C, GBA1,
NLRC5, CSTB, B4GALT5, MS4A6A, RPS19BP1, XDH, VDAC2, TRNT1, PSMB4, CASP1, DCTN3, NMUR2, IL2RA, SMIM7, ZBP1, PSMB10, ISG20, DFFA, PARP12, CCDC107, LAMTOR5, RIPK2, WDR6, MITD1, CRBN,
CCL5, CMC4, XAF1, COX15, ADPRM, ECSIT, USP18, PSMB7, FYRD1, FBXO7, GNG2, MYL1, RINL, OAS2, RGS2, CNDP2, CXCL10, TIMM23, VAMP8, AACS, SELENOW, CYB5A, POLR2I, TEX36, CHCHD2,
KNDC1, MRPL24, SPTLC1, GTPBP10, POLR2G, TATDN1, IFI44, RTP4, SAMHD1, URM1, VCPKMT, CMPK2, TAPBPL, DCTN6, CAMKK2, CYFIP1, EIF4E2, GSPT2, MRPL27, BRI3, RBKS, GIT1, USB1, GFUS, ABCC1,
TEX19, KIF1B, EEF1AKMT1, TMEM208, TOMM20, TRIM21, PSENEN, TDRD7, MLLT1, ELOVL1, IL18, ECI1, CCL22, SAR1B, GAA, CCDC71L, HEXA, WDFY2, SF3A3, MIEN1, IFI16, RENBP, NAA25, MEX3A, RPS19,
PTRHD1, IFIT1, TMEM176B, CWC15, PARP9, MSTO1, LRATD2, SZRD1, RPL27A, MCTS1, RAB22A, VTI1B, GATD1, ARRB2, SEC61G, TSPO, GBP4, LIMD2, COX18, SHISA5, NR2C1, UBASH3B, ADAR, PDCD1LG2, PQBP1,
TMEM71, TIMM44, PSMD10, WDR81, PSMB6, ATF3, MRPL36, PSMB8, CD300LB, PLSCR1, SIX4, HLA-A, ELOF1, POLM, MRPL16, COMMD4, RNF213, PSMA4, IFT22, SELENOS, UCKL1, APOBEC3B, MCOLN1, KBTBD4, STAP1,
STING1, HNRNPM, TMEM147, ZNF414, TOR1AIP1, GUCD1, GMFG, IFIH1, RPS12, RRP15, SMIM19, USP34, PSTPIP1, MEA1, SMIM14, MED11, GMPPB, SDHB, RNF215, NDUFV2, RMND5B, METTL17, ASPH, CDC73, SUSD6

Decreased expression (300):
OPRK1, S100A1, PPDPF, SPOP, PCK2, GP9, DTYMK, HMCES, AGBL5, TRRAP, G6PC3, SLC51B, PDZK1IP1, RAD18, PTPN22, SUN1, GPAM, PABPC4, HELB, OPTN, JPT1, NFKBID, PGP, PBK, IARS2,
LCOR, KCNK10, RNF19A, RPS11, SKA1, RACK1, KLF1, WDHD1, SFRP4, GFM1, SRRT, MAPK1, TACC3, ZNF511, PPIL1, RANBP1, NDUFV3, SMIM5, C1GALT1, RECQL, ERP27, TRIO, SNRNP200, SRSF6, BIRC5,
SLC14A1, SYNE3, CENPF, DDB2, KIF2A, ADCY6, ALDOC, GADD45A, NXT1, TMPO, TANGO2, NCOR2, MAD2L1, SIAH1, GM2A, ZMYM1, RPS8, EEF1B2, ORAI1, DCTPP1, GABPA, UBE2C, SLC16A3, PAFAH1B3, GABPB1,
RETN, TERB2, PFKP, TFR2, NCAPH2, USP39, ECI2, CERCAM, NSD2, RNF26, VPS28, NRAS, SMC1A, JADE1, LBR, PTEN, ACSF2, ASNS, TUSC1, BLVRB, RALBP1, RAD51AP1, GLUL, ECM1, ATXN2L,
SLA2, GSTM3, CKS1B, TRIP13, PGK1, NCAPH, S100A6, SLAIN2, ITM2A, CDCA8, TACC1, SYCE2, RDM1, CCNA2, ZNF367, NRIP1, GTF2H4, MMP17, SHMT2, SELPLG, H2BC7, ABCF2, EPB41L5, TSPAN2, CDK2AP1,
PARK7, TM6SF1, APBB1, KMT2C, DPY30, MANF, PLCL2, RNASEH2C, TDP2, RBBP4, UEVLD, HDAC1, CPSF4, NEDD1, PBX3, ZBTB22, RELL1, TIMELESS, PAQR8, ANKRD11, CKS2, KCMF1, EPN1, BTG2, ISM1,
DAP, STAG1, GAS2L3, ACOT7, LRR1, GLTP, TPI1, NDUFA1, BAG4, TESMIN, IGSF3, RNF157, UBQLN1, PIM3, NRL, POLE2, EPS8, AMHR2, SFXN1, BUD13, OGG1, PTPN5, NEK7, NANS, HROB,
FBXO34, GALNT2, TNFAIP2, SP1, MKI67, ICAM4, ESPL1, PGLYRP2, SYNDIG1L, PSEN1, SLC35G1, RRM2, TLE3, METTL9, ABCB4, PTDSS1, STMN1, POLD1, MTHFD2, APOC2, SUV39H1, PTPRE, AGO2, ZNF280B, NDUFB11,
CLEC11A, MCM3, RPL5, PSAT1, CAST, PAICS, GPX1, POLD2, KGD4, ZNF362, EME1, TRIM16, CELA1, RPL23, GPSM2, EMD, RAD54B, RPS28, PRDX1, RANGAP1, RBBP7, SASS6, PHF10, NAP1L1, TLE5,
MROH1, DPY19L1, NOP10, SALL4, PMS2, TBC1D16, HMGN1, CARD19, UHRF1, GAP43, KLHL6, MMS22L, SYDE2, CMC2, PCNA, RPL28, H2AZ1, YY1, TGFBR3, MYH9, SGO1, CD9, MAPK8, CRLF3, ZXDC,
ATP11A, GMNN, CEP43, NIPA2, LMTK2, CDC7, PF4, ASXL1, TCF19, C5orf24, HAT1, LIG3, NEK2, HMGB2, RBM22, NCAPG2, LSM4, H1-0, S100A4, NUCB1, CBX6, PRKCH, RFC5, DGKA, ISCA1,
ORC6, FBXO5, HDLBP, VRK1, ACTL6A, NDE1, ALAD, BLMH, KRTAP3-1, DEF6, LMO4, CDCA5, FLOT1, JAK1, TRIB3, TUT7, EGLN3, SLBP, SLC3A2, GALNT1, PTRH2, COX7A2L, SRSF4, KIF2C, RAD1

Study: GSE16684
Link: http://www.ncbi.nlm.nih.gov/geo/query/acc.cgi?acc=GSE16684
